Organism: Homo sapiens
Source: Harmonizome dataset Carcinogenome Chemical Perturbation Carcinogenicity Signatures
Set type: small molecule perturbation
Association: gene-small molecule perturbation associations by differential expression of gene following small molecule perturbation
Measurement: gene expression by L1000 assay

Increased expression (23):
ADGRE5, USP7, LGMN, HBA1, RELB, ABCC5, KDM5D, TRAPPC8, EIF1AY, DDX3Y, TIMM22, ST3GAL5, CHMP6, METTL22, OXSR1, ERI2, TCFL5, NFATC3, PKIG, NAPSA, ASPSCR1, YBX3, ACAA1

Decreased expression (14):
- HACD3 (3-hydroxyacyl-CoA dehydratase 3)
- VDAC1 (voltage dependent anion channel 1)
- MAP4K4 (mitogen-activated protein kinase kinase kinase kinase 4)
- RAI14 (retinoic acid induced 14)
- ALDH7A1 (aldehyde dehydrogenase 7 family member A1)
- PCNA (proliferating cell nuclear antigen)
- TMEM230 (transmembrane protein 230)
- FGD6 (FYVE, RhoGEF and PH domain containing 6)
- TXLNG (taxilin gamma)
- THAP11 (THAP domain containing 11)
- UBA1 (ubiquitin like modifier activating enzyme 1)
- IGFBP7 (insulin like growth factor binding protein 7)
- SMC1A (structural maintenance of chromosomes 1A)
- PRRG1 (proline rich and Gla domain 1)

Set: CRCGN017_MCF10A.TP53.M_24H:G03
tris(1-chloro-2-propanyl) phosphate 11.22 um perturbation at 24 h in MCF10A.TP53.M (Carcinogenome)
